Organism: Rattus norvegicus
Source: Enrichr library DrugMatrix
Set type: genes differentially expressed in rat or human cells and tissues after a compound
Resource: https://ntp.niehs.nih.gov/drugmatrix/

Up-regulated or higher (294):
Abcb10, Acp5, Acta2, Actl6a, Adgre5, Adprs, Akr1a1, Akt2, Alas2, Alox15, Alox5ap, Anxa1, Apeh, Aph1a, Arap1, Arhgap45, Arhgdib, Arl5c, Arrdc1, Atg16l1, Atp1b3, Atp5f1d, Atp5mc3, Atp5pb, Atp6v1c1,
Azi2, Baz1b, Bcas2, Bloc1s2, Bms1, Bnip3l, Brd2, Brpf1, Btf3, C18h18orf32, Cabin1, Calm3, Canx, Cc2d1b, Ccdc47, Cd1d1, Cd302, Cd36, Cd37, Cd63, Cd74, Cdc25b, Cdc42, Ceacam1, Chd3,
Chst12, Clec4a3, Cln6, Cmtm7, Cnot8, Cnpy3, Coa5, Col1a1, Copa, Cops9, Cotl1, Cox19, Cox7a2l, Cpeb4, Creg1, Ctdsp1, Ctsd, Cul3, Cxcl12, Cyb561a3, Cyb5a, Cybc1, Daam1, Ddi2, Degs1,
Dek, Dennd4b, Dhrs11, Dock8, Dpp7, Eif2s1, Eif3g, Eif4ebp1, Entpd4, Erp29, Etf1, Ezh1, Farsb, Fbxw11, Fcf1, Fcna, Fermt3, Fmnl1, Fnbp4, Fth1, Gadd45a, Gar1, Gda, Git2, Glmp,
Gpc1, Gtpbp2, Gypc, Hbs1l, Hck, Hemgn, Hipk1, Hmgb2, Hmox1, Hp, Idh3g, Ifrd2, Il16, Kansl1l, Kansl2, Kansl3, Kat2b, Kcnn4, Kel, Kifc1, Kmt5c, Kntc1, Lamp1, Lamtor1, Larp4b,
Lbr, Lcp1, Ldha, Lgals3bp, Lig1, LOC100912041, LOC366772, LOC685548, Lrg1, Lrp1, Lsp1, Maf1, Map2k1, Map3k12, Map4k2, Mcm4, Mgst1, Minpp1, Mmp9, Mob1a, Mrpl10, Mrpl17, Mrpl28, Mrps16, Msrb1,
Mtarc2, Mxd3, Mybl2, Myh9, Myo1g, Nap1l4, Ncln, Ndufb8, Ndufs7, Nedd8, Nkg7, Npc2, Npm1, Nsmaf, Nsun2, Nudt16l1, Nudt21, Numa1, Nup37, Nxt1, Ostf1, Pbx3, Pcna, Pgghg, Pgls,
Phospho1, Pik3cd, Pip4p1, Plac8, Pmvk, Pnrc1, Pold4, Pole4, Polr1h, Polr2g, Ppp1cc, Ppp1r12c, Ppp3ca, Prg2, Prkag1, Prkd3, Psma1, Psma4, Psma6, Psmb10, Psmb3, Psmb7, Psmc4, Psmc5, Psmd11,
Psmd13, Psmd3, Psme1, Psmg1, Ptp4a3, Ptpn18, Pttg1ip, Puf60, Rab11b, Rab29, Rab4b, Rasa3, Rb1, Rbm22, Rfwd3, RGD1563521, Rhog, Rmnd5a, Rnf10, Rpl10, Rpl10a, Rpl12, Rpl23, Rpl6, Rps10,
Rps11, Rraga, RT1-Da, Rtl8a, S100a4, Sae1, Samm50, Sdf2l1, Sdhb, Sec22b, Selenop, Septin1, Serf2, Sf3b2, Sft2d1, Sit1, Slc16a1, Slc35b2, Slc48a1, Slc66a2, Smim14, Snx3, Sp140, Sparc, Spc24,
Srd5a3, Srrm1, Srrm2, Srsf5, Stat2, Stmp1, Sub1, Swi5, Tbc1d2b, Tbca, Tfdp1, Tk1, Tmbim6, Tmem222, Tmem256, Tmem50a, Tmpo, Tnip1, Tpm4, Tram1, Trappc6a, Trim28, Trir, Tsn, Tspan8,
Ttyh3, Tubb4b, Tyrobp, Ube2b, Ube2z, Ucp2, Unc119, Usp3, Usp5, Vps29, Vps36, Vps9d1, Vsir, Wbp2, Wdr45, Wipf1, Xpo7, Ypel3, Zeb1

Down-regulated or lower (306):
Acyp1, Adora3, Ahcy, Akap17a, Akt1, Alad, Ankrd10, Ankrd13c, Anp32e, Ap1s2, Arf4, Arl6ip5, Arrb2, Asic3, Atp2b1, Atp5f1a, Atp5mc1, Atp5mc2, Atp5mf, Atp5po, Atp6ap2, Atp6v1a, B3GNT1, Baat, Babam2,
Bach1, Banf1, Bcap31, Bpgm, Brd7, Bri3, Bud31, Bzw1, Bzw2, C1qc, Ca2, Calm2, Casp2, Ccng1, Ccni, Cdc50a, Cdca4, Cdh1, Cdk11bl1, Cdkn2c, Cdv3l1, Cfl1, Chchd3, Chmp5, Chst10,
Ciao2b, Cic, Cks2, Clta, Cltc, Cndp1, Cnp, Copb2, Cops2, Cops6, Cox5a, Cox7b, Coxfa4l3, Cr1l, Cs, Csde1, Ctbp1, Ctsh, Cyp1b1, Dapk1, Ddx39a, Ddx42, Dhrs1, Dnajc8, Dnajc9,
Dnmt1, Dusp14, Dusp7, Dync1i2, Ebf1, Eef1b2, Eef1g, Eif3h, Eif4a1, Eif4e, Eif4g2, Eif5b-ps1, Emb, Eri1, Ewsr1, Faap24, Fam117a, Fam174a, Fbxw5, Fcnb, Fech, Fgl2, Flna, Folr1, Foxa3,
Gabarap, Ghdc, Gldc, Glod5, Glul, Gmfg, Gpbp1, Gripap1, Gsta2, H2az2, Haus4, HIAT1, Hk1, Hmbs, Hmga2, Hmgb1, Hmgn1, Hnrnpk, Hnrnpm, Hrg, Hrk, Hspa5, Ibsp, Ifngr1, Ilk,
Imp4, Inhbe, Ip6k1, Irak1, Jchain, Kars1, Kcna2, Kdelr2, Khk, Kmt5a, Lcn2, Ldhal1, Lgals3, LOC120102456, LOC690109, Lsm5, Luc7l2, Lyl1, Lyz2, Macroh2a1, Mag, Map2k5, Mcm5, Mdh2, Med24,
Memo1, Mgat3, Mif, Mki67, Mknk1, Mmp14, Mphosph8, Mpst, Mrfap1, Mrps35, Mrps5, Msl2, Mthfd2, Mxd4, Ndufa3, Ndufb5, Ndufb7, Nedd4l, Nfe2, Nlgn2, Nme2, Nptxr, Npy, Nup107, Ola1,
Orm1, Os9, Pabir1, Pacc1, Pacsin2, Pan3, Papola, Papss1, Park7, Pcbp1, Pck2, Pcsk7, Pdcd6ip, Pdlim1, Pecr, Pklr, Polr2f, Pon2, Popdc2, Ppp1cb, Prelid1, Prph, Prps1, Prr13, Psma5,
Psmc2, Psmd2, Psme2, Ptpa, Ptpn11, Ptpn6, Pts, Rab5if, Racgap1, Rack1, Rai14, Ran, Rbbp7, Rbis, Rbm10, Rbm39, Rbm8a, Rfc1, RGD1561181, Rnaset2, Rnf130, Rpl29, Rpl32, Rpl35a, Rps15,
Rps17, Rps20, Rps3a, Rps5, Rps6, Rps7-ps20, Rps8, Rpsa, Rsad2, Rsl1d1, Runx1, S100a9, S100b, Scn4a, Sdcbp, Selenof, Sephs2, Sert1, Sfpq, Slc30a9, Slpi, Smad5, Smap2, Snrpb, Snrpel1,
Snw1, Snx5, Son, Spcs3, Spop, Ss18, St3gal5, Stard7, Stk10, Stmn1, Syvn1, Tacr1, Tardbp, Tcp1, Tcp11l2, Tfam, Tfrc, Tgoln2, Tln1, Tmcc2, Tmed2, Tmed7, Tmed9, Tmem14c, Tmem86a,
Tmod1, Tmod3, Tnfsf12, Top1, Topbp1, Trappc13, Tsc22d4, Tuba1b, Tubb5, Txn1, Uba2, Ube2j2, Ubl3, Ubqln4, Uqcrh, Urod, Usp14, Usp33, Vdac2, Vdac3, Vim, Vom2r40, Vps51, Vwf, Wdr1,
Xpo1, Ybx1, Ywhah, Zc3h15-ps3, Zfand6, Zfp36l1

Gene list: Penicillamine-852 mg/kg in Water-Rat-Bone marrow-1d
